Silenced gene: TDRD9
Species: Homo sapiens
Database: CM4AI KOLF21J CRISPRi Gene Perturbation Atlas, Harmonizome

Up-regulated genes (237):
TM9SF3, KRT77, OR56A3, HSPB6, CCDC197, VWA3A, KRT78, CD300A, GLT1D1, PLIN1, CPHXL, COLEC10, PBDC1, HIPK4, TF, LACTB, WDR93, SPEF1, LY6K, ZC3H11B, PTX3, ODAD1, ANXA10, RAX, APOH,
TGM6, PDE6H, SLC16A6, KLF11, SELPLG, MNX1, CCDC185, ADD3, LTB4R2, SLC22A24, THEM5, NPHS2, UST, KISS1, SHISA7, MAB21L3, SLC30A4, ATP6V1H, ALDOB, C9orf57, DSG1, TSGA13, NPPC, ITGAM, MAGEA9B,
JKAMP, SLC25A46, C5orf46, TXNDC2, PLEKHD1, ANGPTL5, DORIP1, SCP2D1, TFEC, POU4F1, OR52H1, H3-7, WDR73, P4HA2, CCDC154, C1orf54, CLRN2, FAM135B, IRF5, CIROP, RHEB, C7, RSPH4A, NACA2, MSLN,
EIF3K, CLDN34, LGR4, NKX6-1, IZUMO1, C1QTNF7, DIRAS3, KCNK6, THEMIS, MAB21L2, MTTP, SIRPB2, NUP54, CASP4, LY9, MORN5, OR56B2, NPPB, PHOX2A, H4C14, BSND, FRMPD2, ARL5C, DEAF1, NDUFB5,
RASGRF1, EFHD2, AIRIM, USP11, SPINK4, C11orf87, DRD2, SLC37A2, OTOP1, CEND1, TARDBP, CMTM4, BTBD19, ACP3, RHOBTB3, PRTN3, CHIT1, CRHR1, CADPS2, GAS2L2, ABCA9, ERP44, KCNE1, PLEK2, LRRC63,
GSTM5, DDX60, PRH2, SPAAR, PCSK5, SPMIP1, ST6GALNAC2, SHISA8, TMEM71, UTS2, CYP20A1, RRAGB, HMGB4, GOLGA8R, PHC3, SPNS2, CYLC2, HNRNPH3, OCIAD2, CTSW, GLIS2, LSM11, COPZ2, TBX10, DTX1,
PNMT, PPP2R5E, KCNA2, AOC1, MAGEB17, OR1R1, MUC22, NAA38, TNFSF10, SLC22A16, LHX1, ESF1, PRR15L, LRIT1, TRAPPC6B, FAIM, YBX1, MAPKAPK5, TSPAN16, TSKS, HTD2, OR10G3, GRIA2, MAGEB3, SMCO3,
KIF6, CDCP2, FRG1, IL19, PTK2B, CCNO, SLC6A4, RHCG, KLK11, AGAP2, STMN4, RNF113B, TMEM217, RLIG1, SAMD5, GABRA6, SPINT4, DLK1, HSD17B13, HTR4, MLST8, SERPINA6, SLC28A3, PKN1, FBXL12,
BEST3, MAGEA2, TAS1R1, SLC40A1, MYMK, RASAL3, GABRA4, NLRP13, NEUROD1, OXGR1, RMDN3, WFDC11, POLR3B, MYL10, DYNLT2B, FMO2, IMPG1, OPRK1, ZBTB38, MRPL21, SEC14L4, ANKRD30A, ASB17, AGXT2, STARD6,
AMH, LCP2, LAGE3, CLEC2B, SLFN12L, THNSL1, KNG1, PGA3, PIK3R6, PTCHD1, LRRC73, IL2RA
